Organism: Homo sapiens
Source: Enrichr library LINCS L1000 Chem Pert Consensus Sigs
Set type: genes differentially expressed after treatment with a drug or compound
Resource: https://maayanlab.cloud/sigcom-lincs/#/Download

Up-regulated or higher (247):
ABCC5, ABLIM1, ADGRG2, ADIRF, AHR, ALDH3A2, ALDH8A1, ALOX15B, ANO1, ANOS1, ANXA1, ANXA3, AOC1, ATP9A, BASP1, BAX, BICD2, BLMH, BMP7, C7, CACNA2D2, CALML3, CALML5, CBR3, CCL19,
CCN1, CCNB1, CD40, CDC25A, CEACAM5, CEACAM6, CELF2, CEP135, CFLAR, CHGB, CHIT1, CRABP1, CRABP2, CSAD, CSE1L, CST1, CTPS1, CTSE, CTSK, CX3CL1, CXCL13, CXCL14, CYB5R2, CYP26B1, DAAM1,
DCLRE1C, DDX5, DHFR, DMTF1, DNAJA3, DNM1, DPY19L1, DPYSL3, DSG1, DYRK3, ECM1, EEF1A2, EGFL6, EGR2, EIF2S1, EPS15L1, ESR1, FABP4, FABP5, FASTKD5, FBP1, FBXO11, FERMT1, FLRT3, FMO2,
FOSB, FUT8, FXYD6, FZD10, GABRE, GAL, GALNT6, GATAD2A, GINS1, GNAS, GOLGA8A, GOLGA8H, GPX2, GSS, HEATR1, HOMER3, HOPX, IFI16, IFI27, IFI44, IFI44L, IGF1, IGFBP4, IKZF1, IL32,
IRF8, IRF9, ISG15, ISLR, ITFG1, JAG1, KBTBD11, KCTD9, KIF14, KLF4, KLHDC8A, KLK10, KLK6, LAMC2, LAMP5, LRP8, LSM5, LTB, LXN, LY6D, LYPD3, MAGEA11, MAP4K4, MAP7, MARCO,
MAST2, MAT2A, MATN2, MCM10, MFHAS1, MGLL, MGP, MMP10, MMP2, MMP7, MPDZ, MPPED2, MSLN, MSN, MTF2, MTHFD1, MTUS1, MX1, NAE1, NDNF, NDRG4, NEBL, NEFH, NEFM, NELL2,
NFATC3, NINL, NIT2, NMNAT2, NPIPA1, NPIPB3, NR2F1, NTRK2, OAS3, PAPSS2, PARM1, PCNA, PCP4, PFAS, PFKP, PGAM1, PHLDA1, PIK3C2B, PIP4K2C, PITRM1, PKP1, PLEK2, PLS3, POLR3G, PPFIBP1,
PPP1R13B, PRKACB, PRKCQ, PRNP, PRSS21, PRSS3, PTGDS, PTGIS, PVALB, QPCT, RASSF2, RBM34, RBMS1, RBP1, RELB, RET, RFTN1, RFX5, RRBP1, S100A10, S100P, SAMD4A, SELE, SERPINB5, SFTPA2,
SFTPB, SFTPC, SHB, SIRPA, SLC12A2, SLC17A6, SLC39A8, SLCO1B3, SLCO3A1, SMC1A, SPARC, SPINK2, SPOCK2, SPRR1B, SRSF5, SRSF6, ST6GALNAC2, STAR, STK10, STX2, SV2B, TACSTD2, TAP1, TARP, TCEAL2,
TCF7, TCN1, TENT5A, TFAP2C, TGFB2, THBD, TIMP1, TLE4, TMEM176A, TMEM176B, TNFAIP2, TP63, TRIM29, TUBB2B, TUBB6, TYRP1, UBR4, VAMP1, VAT1, VCAM1, YME1L1, ZW10

Down-regulated or lower (246):
ACSL3, ACSL4, ACTC1, ADM, AFP, AK1, AKR1C3, ALOX5, AMDHD2, ANPEP, APOA1, APOA2, APOB, APOBEC3G, APOC3, ARPC1A, ARPP19, ASNS, ASPH, ATP2B1, BAD, BANF1, BET1, BSG, BTG1,
CA12, CAP2, CAPZA2, CASP10, CAST, CCL8, CCNB1IP1, CCNB2, CCNO, CD59, CDC20, CDK14, CDKAL1, CDKN2A, CHPT1, CIAO3, CITED2, CKB, CNN1, CNN3, COPE, CPM, CPVL, CREG1, CRISP3,
CRYL1, CRYM, CXCL2, CXCL8, CYBRD1, DCXR, DDIT4, DEPTOR, DHPS, DHRS11, DUSP2, ECI2, ECSIT, EEF1D, EFEMP1, EHF, EIF1AY, EIF2S3, EIF3F, EIF4A3, ELOVL5, EVI2A, EYA1, FBLN1, FGB,
FGG, FIS1, FMO5, FOLR1, FST, FTH1, GADD45GIP1, GAMT, GC, GLRX5, GLUD2, GLUL, GNA11, GNG7, GRAMD2B, GSTA1, HLA-DQB1, HMGB2, HOOK2, HOXB2, HSD17B2, HSPB1, IDH2, IFITM2, IFITM3,
IGBP1, IGFBP1, IGFBP5, IL7, JMJD6, KRAS, KRT18, KRT19, LBP, LOX, LRBA, LTF, LYN, LYPLA1, LYRM4, MAGEA12, MAGEA3, MAGEA6, MAMLD1, MAP2K6, MDK, MED28, MFAP5, MPP1, MPST,
MRPL12, MRPS16, MS4A4A, MYCL, NAMPT, NARF, NCOA1, NDUFA5, NDUFB5, NEU1, NMD3, NMU, NPC2, NT5E, NUDT9, NUPR1, NUSAP1, ORM1, OXA1L, P4HA1, PDE4DIP, PDP1, PEG10, PFKM, PFN2,
PHKA1, PLA1A, PLEKHB1, PLEKHF2, PLOD2, PLPPR1, PMPCB, POLR1D, POLR2F, PPP1R3C, PRKCSH, PTGS2, PTP4A1, PTP4A3, PUF60, R3HDM4, RAB20, RAMP1, RARA, RARRES1, RBM3, REG1A, RGCC, RGS2, RNASE1,
RPS4Y1, RPS5, RRAGD, RRS1, RSL24D1, RTL8C, S100A7, S100A8, S100A9, SAC3D1, SC5D, SCGB1D2, SDC2, SDHAF3, SELENBP1, SELENOP, SERP1, SERPINF1, SERPINI1, SFRP1, SI, SINHCAF, SLC1A1, SLC26A2, SLC4A4,
SNCA, SPINK1, SPRY1, SSBP2, SSX1, STC1, STK24, TBC1D16, TBL1XR1, TBL2, TF, TMC5, TMEM123, TMEM135, TMEM14B, TMEM38B, TMPRSS3, TMSB15A, TMT1A, TOM1L1, TOMM22, TPD52, TPD52L1, TRAM1, TRIM13,
TSC22D3, TTR, UAP1, UBE2H, UBE2M, UBE2S, UBL3, UBXN1, UCP2, UGDH, UGT2A3, VEGFA, VEGFC, VTCN1, YBX3, YIF1A, YIPF5, ZBTB18, ZNF277, ZNF586, ZNF91

Gene set: Bindarit
